# amphotericin-b

Organism: Homo sapiens
Source: Harmonizome dataset LINCS L1000 CMAP Chemical Perturbation Consensus Signatures
Set type: small molecule perturbation
Association: gene-small molecule associations by differential expression of gene following small molecule perturbation
Measurement: gene expression by L1000 assay

Increased expression (3):
- TIMP2 (TIMP metallopeptidase inhibitor 2)
- ERO1A (endoplasmic reticulum oxidoreductase 1 alpha)
- SIRT3 (sirtuin 3)

Decreased expression (7):
STXBP1 GLI2 CHRDL1 ABI3BP SMC1A NKAIN1 RPL23AP32
